# MCF7 PATUPILONE 1ΜM 24H

Organism: Homo sapiens
Source: Enrichr library Sciplex Drug Perturbation Signatures 2025
Set type: genes differentially expressed after treatment with a drug or compound
Resource: https://jaspar.elixir.no/

Up-regulated or higher (500):
H1-0, TMSB10, BCAS3, KRT19, USP42, H1-10, SERF2, RPL23A, PSMC5, KDM5B, GSE1, PLXNA4, PTPN12, FNDC3A, TAF4, ZNF217, R3HDM1, INSR, LURAP1L, RALGPS2, WDPCP, ALCAM, SEC24D, STARD10, TRIM37,
VCP, FAU, FOSL2, GOLGA2, GNAS, SIPA1L2, AURKA, BUB3, POTEF, DTYMK, NUCKS1, RNASEK, FRMD5, CCNB1, PCM1, RHOD, RAD23B, TFAP2A, KMT5B, TMSB4X, EIF2AK3, H4C8, MCL1, CLIP1, CALM1,
ACTG1, SENP6, BTAF1, ZFC3H1, ROCK1, FBXW11, SAP30BP, RBMS1, CDC42SE2, SPATS2L, KMT2E, ARHGAP11B, GLRA3, SMARCA4, PLCB1, ARHGDIA, DHX29, HSP90AB1, ANXA2, RPL28, MARK3, PLEKHA8, PKM, STXBP5, LDLR,
TOP1, SCCPDH, SLC6A14, ELF3, TUBA1A, JUP, MORF4L2, DDX24, PFN1, ARID4B, ANKRD50, FUT8, EZR, PTPRA, REPS1, CEMIP2, STMN1, RBM10, RNF10, AP1G1, VPS72, MYO1B, KIAA1191, LPCAT1, PHF19,
SELENOT, CCSER1, PSMD6, ULK1, PRC1, COBL, RBM25, RPL35, SUCO, RAB10, HSPH1, SYTL2, RBBP6, RAB22A, PSME1, TNPO2, PPP1CA, ZCCHC14, WWP1, PPP6R3, BICDL1, KIF14, PTPRK, PRDX2, ZFAND6,
GPCPD1, CDPF1, RNF38, NAV1, CHD8, CERT1, ZCCHC7, ZNFX1, IGFBP5, BUB1, SEPTIN9, ANXA11, TUBA1B, STAMBP, BTBD7, DDX5, MTCL2, UGDH, CHLSN, FGF13, JPT1, DCLK1, AHDC1, RAB11FIP1, ADRM1,
MCC, VCL, ASCC3, NQO1, PHLDB3, SGO2, MRTFA, EIF2B2, MRPL13, PSMD2, DIDO1, UBAC2, TNRC6C, CAPN8, BTBD1, MDGA2, PKN2, GRB2, HNRNPC, GNAQ, DSTYK, GOLGB1, DCAF7, MAD1L1, AEBP2,
ELF2, GNAI2, ZZZ3, KRT80, SERPINA3, CASK, SNX27, SKIL, BCAS4, ARHGAP11A, NRIP1, DDB1, RIPK2, FNDC3B, SENP5, NAALADL2, MED13, FRYL, NRP1, TRIM33, VPS53, STK39, ZBTB7A, VEZF1, TUBB,
PLK2, INPP4B, ST3GAL1, PSMD12, CSNK1D, TENT5A, TOB1, SETD7, NIPBL, CENPF, MGLL, JUN, GAPDH, S100A11, TBC1D9, COX6B1, TCF12, ATP5F1E, RPL8, MIDEAS, GMDS, PSMD1, ANKRD11, AAK1, HSPB1,
SPRED2, SP3, NSUN2, SEC31A, HSP90AA1, ACTN4, TANC1, EIF3A, RNASEH2C, IRAK1, PSMA7, COP1, H2BC8, TUBB4B, TAOK1, CLDN4, S100A13, ABHD3, ACTN1, CBFA2T2, ARL8B, ZFAND3, EEF2, TSPAN15, SFPQ,
SPTBN1, NAA50, PTEN, DTNA, GPRC5A, TRAPPC10, SAMD12, EEIG1, UVRAG, ETFA, EIF5, CCND1, GATAD2A, MAP3K11, MUC5B, H3-3B, MSI2, EPB41L1, STRN3, TNFRSF12A, PTBP3, RSF1, MIGA1, ATXN7L3B, USP32,
ADAMTS9, ZFHX3, ASH1L, RNF169, PIP4K2C, PRRC2C, KHSRP, PSMC2, CNOT4, RNASE1, LRRFIP1, CKAP5, XPC, YWHAG, UBXN2A, FBXO22, BCL2L1, FTH1, TPX2, PIP5K1A, PSMC3, RAP1B, NECAB1, HNRNPU, LMNB1,
DLGAP5, STIP1, RNF103-CHMP3, BRD4, KIAA1217, SECISBP2L, JMJD1C, AKIRIN1, MLPH, SMAD3, ZBTB46, TAF3, MACC1, EIF5B, EID1, SEC62, STK10, NCKAP5, CKS2, BAG1, MICU1, PSPC1, PRR14L, WSB1, PRSS23,
NONO, PABPC1, RAB7A, ZNF629, CEACAM5, NCOA3, ERBB4, RPS6KA3, KIF5B, TRIO, GOLM2, ARHGAP42, MYL12A, RPL37A, CUX1, HSPB8, THSD4, SPATA13, SH3BP5, ARIH1, AKAP13, EIF3H, CBX3, SMIM14, GDF15,
UGCG, MXD4, KRABD5, MARK2, GPSM2, LARP1, PPM1D, FOXO3, DNAJC5, AP2B1, PRR11, RPS11, H2AC6, ELOVL7, CENPE, ATXN2, TUBA1C, ASPM, SAE1, ZNF292, KPNA4, MYH9, PCSK2, LOC112694756, TPM4,
GULP1, CDC27, KPNA1, HMMR, ARFGEF3, AFF4, ASXL2, RNF216, BICD1, SAMD1, ARHGEF10L, ZMAT3, TSC22D2, SQSTM1, CDC42, REV3L, MACROH2A1, HNRNPAB, ARID1B, SRFBP1, DPYD, PRPF40A, PLEKHB2, SCLT1, STX16,
GSK3B, FLNA, HSPA8, MAST4, FAM222B, MKI67, AGPAT3, DNAJC1, CRK, RAB1A, HECTD4, GOLGA4, MB21D2, PSD3, VAV2, ABI1, LIMS1, UBL4A, UBA52, LHFPL2, ANP32B, PPP2R2A, YME1L1, HP1BP3, ACTR1A,
DDX3X, MAP4K3, SOX4, ZMYM5, SMC4, ITCH, RNF223, H3C4, ZHX3, CAMKMT, GALNT6, MRPS18B, KPNB1, ADNP, MYL12B, NUMB, KIF21A, LLGL2, DYNC1H1, CENPB, MDM2, VPS45, DCAF5, CTNND2, OLA1,
UTP18, EIF4G1, ANKRD17, DDHD1, SH3KBP1, MTPN, YWHAZ, DST, PAK4, UBB, CLU, STAT3, MARVELD2, SPAG9, FAM120A, CLTC, MAPK1, WAPL, ZNF148, CCDC83, GABPB1, ATP8B1, CUEDC1, TTC3, TANC2,
YWHAE, SEPTIN7, PCDHB16, CYB561, KPNA2, PSME4, PLEKHA5, PAFAH1B1, RTN4, CTBP2, SLC9A1, MAP4K4, ARFGEF1, TASOR2, EEF1A2, S100A10, ANKS1A, LMX1B, CYP1B1, TOP2A, SYNPO2, ARHGAP12, DNPEP, TPT1, PLK1

Down-regulated or lower (499):
TP53, ARPC3, NUP107, SLC39A6, NR6A1, IGF1R, ANK3, TNRC18, DNAJC22, SETDB1, CCNY, MROH1, CALU, IMMP2L, G3BP1, PUS7, NHSL1, KIF13A, JARID2, PXDN, INSIG1, SIDT1, GIT2, TSPAN31, ESD,
NSD2, EEA1, DHCR7, UBE2B, CMSS1, SVIL, TAPBP, BLTP3A, FOXP1, LAMP2, KRT8, ATP1A4, TUFM, PIGT, TMPRSS4, EYA2, SLC20A2, IQCK, SHANK2, UPF2, CANX, CRYBG1, RNGTT, CCDC125, PIEZO1,
AUTS2, DAD1, GRHL2, HIVEP3, CDV3, YAP1, ARL15, CCNI, MLLT10, LAMP1, PITPNC1, YLPM1, SSR2, USP1, SRPK2, MYO5C, TOP6BL, RNFT1, ELP2, WWOX, SLF1, TCERG1, RPL30, BRI3BP, ZDHHC24,
ACBD6, PARK7, SPIDR, CNOT11, CALCR, CALR, MGAT4A, PKP4, SDC1, BTRC, NSMCE2, TAF15, USP37, RPL10A, MLH3, RPS29, SDK1, SERP1, KANSL1, CPSF6, HSDL2, TPR, SIPA1L3, GFRA1, WWC1,
UBL3, CHD6, PCED1B, EPS15, MAN2C1, LDHA, CLPTM1, NFATC2, RASAL2, GANAB, THOC7, FREM2, CERCAM, FA2H, PBX3, LY6E, RPS14, GNA14, ARSG, CMIP, PPIB, SFTPA2, SERPINH1, MAPK9, SUMF1,
BSG, SYAP1, PIK3CB, LCMT1, CFDP1, SURF4, RPS25, BTBD2, CBX5, ERBB3, TBL1X, CCDC47, RERE, MBD5, NOS1AP, SCAI, ATG5, PDE7A, PFKFB3, AFF1, NUP160, OSBPL9, MBTPS1, LRP1B, RANBP17,
HIP1, PCYOX1, B4GALT1, PBX1, PARD3B, VPS13D, SERINC3, TPI1, CTPS2, TRPS1, PHF21A, PRKAA1, MUC1, MTHFD1L, DPY19L4, XPO1, EPCAM, CLASP1, ZMYM2, LAPTM4B, LITAF, PGR, AARS1, SLC1A5, MYADM,
SYNE2, BRIP1, POGZ, DEK, ATP9A, ATXN1, SCD, RBM6, ARID2, GNB5, TM7SF3, MAP4, CTSA, UTRN, PTPRG, ATAD2, ESR1, TENM3, SEMA3C, GFOD2, AK1, MACF1, DPM1, ITM2B, PHACTR4,
ATP8A2, SMCHD1, MVD, ARHGAP24, CA12, BAZ2A, TMED10, PRKCE, L2HGDH, NAV2, PDCD4, UNK, ANAPC16, CLDN3, RPLP1, RPRD1A, EIF4G3, TMCC1, TASOR, BRWD1, COX6A1, AMZ1, KDM2B, ADIPOR2, SNRPD2,
ENSA, PIGU, FUCA2, CERS6, FGF12, CDKAL1, TXN2, TENT2, TFF3, GTF3C2, ZNF83, ALG8, GTF2IRD1, TUBD1, RAD51B, ZNF718, NPEPPS, STK24, RPS12, MACROD2, AOPEP, CNKSR3, DAND5, TFDP2, RPL37,
BMP7, MPP2, KCTD3, REEP5, DOCK1, MBTD1, ST8SIA6, PACS1, MECOM, SFXN2, DIAPH2, SYTL4, GLO1, TOM1L2, SREBF2, HACD3, PTER, UBE4B, HLCS, PTPN14, SQLE, FAM193A, CRIM1, ELAPOR1, NBPF19,
CENPP, SFMBT1, IQCN, CELSR2, BCAP31, RIN2, URI1, POLA1, CYRIB, FBXL20, NRCAM, KDM7A, CDK4, AGR2, ZNF782, SPNS1, DSPP, SNX6, PLCB4, RPL14, SHISA9, CSE1L, PDZRN3, STAG2, OSBPL8,
PLEC, CXXC5, ZNRF1, LRIG1, AHNAK, STK38, SMURF2, ZMYND8, OXR1, DNAJC7, RPS3, ENOSF1, IFI6, SIL1, MAML2, APLP2, NT5C3A, RYK, XBP1, RPS17, INVS, SPIRE1, RPS21, PPM1E, TIAL1,
NLN, EMP2, BRCA1, SACK1B, LRRC41, ORC5, RREB1, SLC7A2, DAG1, PITPNA, RPS2, USP8, HECTD1, KIAA0319L, GINS1, EIF4B, MGRN1, ANKS1B, TM9SF4, PPP1R13L, VSIG10, NPC1, LARGE1, B4GALT5, PPP4R1,
DTD1, SUCLG2, PRLR, THRB, KDELR1, RFC3, SOS1, FHIT, PBRM1, MALRD1, ST6GALNAC2, LMAN2, CPT1A, CPLANE1, BMPR2, MUSK, PDIA4, FAM13B, VPS13A, ERGIC1, CD151, SUPT3H, IRS1, SRSF4, OSBPL10,
RPL18, R3HDM2, CNPY3, BMPR1A, CADM1, FCHSD2, MYO15B, APRT, PAN3, DSCAM, EPHA6, SMG1, MCM4, PRMT7, RILPL1, TTC28, ESYT1, BAZ2B, ADGRG6, MSH2, NINL, CBR4, TMEM64, TPBG, FDPS,
SLC25A29, MAML3, APBB2, TBC1D5, LETMD1, TMEM245, RHBDD2, ZNF106, ZFP64, PAWR, CLIC4, TCF7L2, RAD21, RPS18, TMTC2, SSR1, CADPS2, ABCC5, CMTM4, SLC24A3, NXNL2, PUM1, TMBIM6, NT5C2, CYBA,
SCUBE2, SYT12, SLC38A1, ARID5B, PARD6B, PLXDC2, EVL, NPNT, GLG1, PLEKHA6, TPST1, SLC25A43, ABCA5, ZER1, GPC6, SLC35E1, GINM1, WIPF1, NBPF15, PRKRIP1, EXT1, PDIA6, EIF4A1, MYO16, QKI,
TNRC6B, ZRANB3, LRCH1, ARMC9, RPL15, TSC22D1, TRIM56, MMS22L, ZSWIM5, PARD3, GREB1, TATDN1, SMYD3, TACC1, TBL1XR1, STIM1, RACK1, RBM26, RNF168, SETD2, HSP90B1, ARID1A, RPL29, PRKG1, RPS7,
PHF14, RAD18, CLSTN2, ABCA2, NRG3, DNAJB14, GRN, TRRAP, BRK1, RMND1, DGKH, CDT1, RBL1, TMEM164, RPS16, LARP4B, PREX1, ADGRV1, FANCA, MCM6, PLEKHA7, SPG7, DNA2, MSH3
